Organism: Homo sapiens
Source: Enrichr library RummaGEO DrugPerturbations 2025
Set type: genes differentially expressed after treatment with a drug or compound
Resource: https://rummageo.com/

Up-regulated or higher (895):
ABAT ABCA2 ABCA7 ABHD8 ABRAXAS1 ABTB1 ACAA1 ACACB ACAD10 ACADVL ACAP1 ACD ACSF2 ACSS1 ACTA2 ACVR1B ADA2 ADAMTS13 ADAMTSL4 ADCY8 ADGRA2 AGTRAP AGXT AHNAK2 AHRR
AIFM3 AK2 AKAP9 AKR7A2 ALDH2 ALDH3B1 ALDH4A1 ALDH6A1 AMACR ANGEL1 ANGPTL6 ANKRA2 ANO10 ANO7 ANXA1 ANXA11 ANXA4 ANXA6 AOAH AP1G2 AP1S1 AP5B1 APLP2 APOBEC3C APOBR
ARAP1 ARF5 ARHGAP4 ARHGAP9 ARHGDIB ARHGEF3 ARHGEF6 ARL11 ARRB1 ARRDC3 ARSA ARSD ASB13 ASPHD1 ATF6B ATG13 ATG7 ATOSB ATP6AP1 ATP6V1H ATP8B4 ATRAID ATRN ATXN7L3B AZU1
B3GNT7 B4GALT5 BAHCC1 BARX1 BASP1 BAX BBC3 BCKDHA BCL2A1 BCL2L11 BIN2 BMF BMP1 BSDC1 BSG BST2 BTBD2 BTG1 BTG2 C19orf38 C1orf162 C3 C3AR1 C8orf58 C8orf82
CA2 CALCOCO1 CAMK1 CAMLG CARD6 CARHSP1 CCDC106 CCDC159 CCDC78 CCDC88B CCNG1 CCNG2 CCNL2 CCR2 CCR5 CD151 CD209 CD300C CD37 CD38 CD4 CD59 CD63 CD68 CD70
CD74 CD82 CD84 CD99 CDA CDC42EP1 CDC50A CDK19 CDK5RAP3 CDPF1 CDS2 CEACAM6 CEBPA CEBPD CERCAM CES1 CES2 CFLAR CHI3L1 CHLSN CHPF CHPF2 CHST11 CHST12 CIMAP1B
CITED2 CITED4 CLBA1 CLCN7 CLEC11A CLK4 CLSTN1 CLSTN3 CMBL CMTM4 CNIH4 CNN2 CNNM2 CNPY3 CNRIP1 COL18A1 COL23A1 COL9A2 COLGALT2 COMT COQ8A CORO1B CPNE8 CPQ CPT1A
CPT2 CREB3L4 CREBRF CRTAC1 CRTC1 CSF3R CST3 CTBS CTNND1 CTSA CTSD CTSG CTSH CTSL CTSO CTSZ CXCL8 CXCR2 CXCR4 CYB5D2 CYBA CYBB CYBRD1 CYFIP2 CYGB
CYTIP DAGLB DAPK1 DCAF8 DDB2 DDIT4 DDOST DEAF1 DEDD2 DEF8 DEFB1 DEGS2 DENND10 DENND11 DENND1A DENND1C DENND5A DEPDC5 DGCR2 DGKA DHFR2 DISC1 DLX2 DMXL2 DNAJC4
DNAJC5 DNM1 DNPH1 DOCK10 DOCK5 DOP1A DOP1B DPP7 DRAM1 DTX4 DUSP16 ECH1 EDEM1 EDEM2 EEF1A1 EEF1G EGFL7 EIF4A2 EIF4B EMB EMC10 EMILIN2 EMP3 ENO3 EPB41L3
EPHA1 ERGIC3 ERN1 ETFB EVI2A EVI5L EXOC4 EXOC7 EXOSC5 EZH1 FAHD2B FAM219B FAM234A FAM43A FAR2 FBP1 FBXL5 FBXO44 FCER2 FCGR2A FCGRT FCHSD2 FERMT3 FES FGL2
FGR FIG4 FKBP8 FLNA FLNB FLT3 FNBP1 FOS FOSL2 FRAT1 FRMD3 FRY FTH1 FUCA1 FURIN FUT4 FXR1 FYB1 GAA GAB2 GAB3 GABARAP GALC GALNS GANAB
GBA1 GGT7 GHDC GIPR GLCE GLG1 GLT8D1 GLYAT GM2A GMIP GMPR2 GNG7 GNPTG GOLGB1 GPCPD1 GPR137B GPR183 GPT GPX1 GRAMD4 GRINA GRK2 GRN GSAP GSDMD
GSN GSTK1 H2AC19 H2AC6 H2BC12 H2BC4 H4C15 HAPLN4 HBP1 HCK HCLS1 HCN3 HDAC10 HEXA HEXD HGSNAT HLA-A HLA-B HLA-C HLA-E HMGCL HOMER2 HOMER3 HOOK3 HOXA5
HPS1 HPS4 HPSE HSH2D HSPG2 HYAL3 ICAM2 IDUA IFI27L2 IFI35 IGBP1 IGFBP7 IL13RA1 ILK ILRUN ING4 INPP4B INSR IRS2 ITGA2B ITGA5 ITM2B ITM2C ITPR1 IZUMO4
JAML KBTBD11 KCNE5 KCNQ3 KDM5B KIAA0319L KIAA0930 KIRREL2 KIZ KLF13 KLHDC8B KLHL24 KRCC1 KSR1 LAIR1 LAMC1 LAPTM5 LASP1 LBHD1 LDHD LENG8 LENG9 LGALS1 LGALS3 LIMD2
LINGO3 LMO2 LPAR5 LPCAT2 LPCAT4 LPXN LRP5 LRPAP1 LRRC25 LTA4H LTC4S LTK LXN LY86 LYPLAL1 LYST LZTS1 LZTS2 MAGED2 MAN1B1 MAN2B1 MANBA MAP10 MAP1LC3A MAPK14
MAPK1IP1L MAPK8IP2 MAPK8IP3 MARCHF9 MARF1 MARVELD1 MAU2 MAVS MBD6 MBOAT7 MCCC1 MCEMP1 MED12 MELTF MERTK METTL23 METTL25B MGAM2 MGAT4A MIA3 MIB2 MICU1 MIF4GD MIMS2 MINK1
MMP17 MMP2 MMUT MNDA MOAP1 MPEG1 MPP7 MRC2 MRNIP MRPL13 MS4A6A MS4A7 MSN MSRB2 MSRB3 MT1F MTARC1 MTFR1L MVB12B MVP MXD1 MXD4 MXI1 MYADM MYB
MYC MYORG MYT1 NAA80 NAV3 NBR1 NCALD NCAM1 NCAPG NCF1 NCF2 NCF4 NCKAP1L NCOA4 NCSTN NDRG1 NDST2 NDUFB5 NDUFV3 NECAB2 NEDD9 NEK9 NENF NFAM1 NGFR
NIPAL3 NISCH NIT1 NKG7 NLRP3 NLRX1 NME3 NMRK1 NOMO1 NOP53 NPAS1 NPC2 NUCB1 NUDT14 NUDT7 NXF3 OAT OBSCN OBSL1 OGA OLFML3 OPLAH OPN3 OPRL1 ORAI2
ORAI3 ORM1 ORM2 OS9 OSBPL1A OSCAR OSGIN2 OTULINL P2RX1 P2RY2 P2RY8 P4HB PABPC1 PADI2 PAQR8 PARP4 PBXIP1 PCCA PCLO PCMTD1 PCNX1 PCOLCE2 PCYOX1 PCYOX1L PDCD4
PDE4B PDK2 PECAM1 PELI2 PELI3 PFKFB3 PFKFB4 PGAP1 PGGHG PGPEP1 PHLDA3 PHLDB3 PHYKPL PIDD1 PIEZO1 PIGM PIGZ PIK3C3 PIK3CB PIK3R5 PIKFYVE PITPNC1 PITPNM1 PITPNM2 PIWIL4
PKN1 PLA2G15 PLAC8 PLAU PLCB2 PLCG2 PLD3 PLD4 PLEKHA2 PLIN3 PLOD3 PLPPR2 PLPPR3 PLXNA3 PLXNB2 PNKD PNPLA2 PNRC1 POLD4 POMT1 PPARA PPDPF PPM1M PPM1N PPP1R15A
PRAM1 PRCP PRDX5 PREX1 PRKCA PRKCSH PRMT2 PROCA1 PRRT4 PRSS21 PRSS57 PSME1 PTAFR PTGS1 PTK2B PTPN6 PTPRE PTPRH PXK PYGL QARS1 QPRT QSOX1 RAB24 RAB27A
RAB4A RAB7B RABAC1 RACK1 RALGAPA2 RALGDS RASGRP4 RASSF2 RCSD1 RESF1 RET RETN RETREG2 RFXANK RGS18 RIN3 RMI2 RNASE3 RNASEH1 RNASEH2C RNASET2 RNF130 RNF146 RNF24 RNF31
RNF44 ROGDI RORA RPL12 RPL3 RPS3 RPS6 RRAGD RTL5 RTL6 RTN2 RUFY4 RUSF1 S100A11 S100A4 S100A6 S100A8 S100P SACK1H SAMHD1 SCCPDH SCGB3A1 SCO2 SDC2 SDCBP
SEL1L3 SELENOW SELPLG SEMA4A SEMA4G SEPTIN6 SERINC2 SERINC3 SERPINB1 SERPINB10 SERPINB6 SERPINB8 SESN3 SETDB2 SEZ6L2 SFTPA2 SGSM2 SH3BGRL3 SH3KBP1 SH3TC1 SHANK1 SHARPIN SIGLEC14 SIRPA SIRPB1
SIRPB2 SIRT2 SKI SLC12A6 SLC16A6 SLC22A15 SLC22A5 SLC25A37 SLC2A4RG SLC2A5 SLC2A9 SLC35E2B SLC38A10 SLC38A12 SLC43A2 SLC44A1 SLC44A2 SLC45A3 SLC45A4 SLC66A1 SLC66A3 SLC7A11 SLC8B1 SLC9A7 SLIT3
SMCR8 SMIM3 SNRPN SNTB1 SORCS2 SOS2 SOWAHD SP8 SPATA18 SPIDR SPNS3 SPPL2B SPTLC2 ST13 ST3GAL6 ST8SIA6 STARD7 STAT1 STAT2 STAT5A STAT5B STAT6 STK10 SULF2 SUMF2
SUN2 SUSD1 SYF2 SYNGR1 SYNJ2 TARBP1 TBC1D16 TBC1D5 TBC1D8 TBX1 TCEA2 TCN1 TCTA TDRD7 TENT5A TFDP2 TGM5 THEMIS2 TIFAB TIMP1 TIMP2 TIPE2 TLR2 TLR8 TM9SF4
TMC8 TMED8 TMEM127 TMEM14A TMEM150A TMEM219 TMEM234 TMEM43 TMEM59 TMEM63A TMEM87B TMEM9 TMEM94 TMUB2 TNFRSF10B TNFRSF1B TNFSF13B TNFSF9 TNNT1 TOB2 TOP1MT TP53 TP53INP1 TP53INP2 TPCN1
TPM2 TPT1 TRAPPC11 TRAPPC6A TRIM16 TRIM21 TRIM22 TRIM25 TRIM38 TRIM8 TRIO TRIP6 TRPM2 TRPM4 TSPAN14 TSPAN2 TSPAN31 TSPAN32 TSPO TSTD1 TTYH3 TVP23C-CDRT4 TXNIP TXNRD2 TYROBP
UBA7 UBE2L6 UHRF2 ULK1 UNC13D USP20 USP48 UXS1 VAMP2 VASH1 VASN VAT1 VAT1L VEGFB VIM VIT VPS13B VPS33B VPS37C VPS8 VSIR WASHC2C WBP1L WBP2 WDFY1
WDR13 WDR26 WDR27 WDR45 WDR59 WDR81 WIPI2 XPO1 YPEL2 YPEL5 ZBED6 ZBTB4 ZBTB7B ZC3H6 ZDHHC24 ZFAND1 ZFP36 ZFP36L2 ZFP41 ZFTRAF1 ZFYVE1 ZFYVE19 ZKSCAN1 ZMAT3 ZNF219
ZNF225 ZNF385A ZNF433 ZNF438 ZNF44 ZNF442 ZNF512B ZNF516 ZNF563 ZNF610 ZNF623 ZNF627 ZNF629 ZNF696 ZNF70 ZNF740 ZNF75D ZNF768 ZNF839 ZSWIM4

Down-regulated or lower (1145):
RRP1B ODF2 ARHGEF39 YBX1 CYB5B CLPB PPAN-P2RY11 HMGB1 TCERG1 NEDD1 JPT2 NAA20 ABCD3 LRRC59 CKS2 NUP188 S1PR3 USP32 LARP1 RNF145 BLMH ARF1 MRAS HJURP CCNB1
TIMCC STOML2 PSMC2 ACSL4 DNAAF5 PRADC1 SNX5 CEP55 KCTD12 SLC25A5 USB1 UGCG DHCR24 PSMD1 UBTF PSMD2 TNFAIP3 UTP15 TEDC1 PRMT1 AGPAT5 SDF2L1 WDR90 TRIM28 PGAM5
NCAPG2 ISOC1 HIP1 XRCC4 HNRNPH1 MRPS11 GOLM1 MCM10 EHD4 GRPEL1 CDC45 C2CD3 USP14 MRTO4 CCDC86 ANP32B SGK3 TIMM17A HNRNPD FANCC EIF2B5 SEC14L3 PSMC3 FANCA SRSF7
LMNB1 MTFR2 CTDSPL2 SEPTIN2 MVK UPF1 MCMBP IVNS1ABP CDV3 ITGAL GXYLT1 PHGDH ADAR XPO7 SNU13 NUTF2 DDX19A PODXL NOC2L SMYD5 PTPRA MYBL2 PLIN4 KIF15 ETV4
TFRC HTATSF1 URB2 GOT2 NEMP1 NRIP1 MOK NOL6 CMC2 FBRSL1 ZDHHC3 SURF4 TBC1D31 PYDC1 TIMM10 TUBA1C MAPKAPK2 HMGCS1 HELLS SLC39A10 PSME3 ARFGAP2 ANAPC1 GALNT10 TEX261
PTMA CHAF1B CHD7 EIF4G2 CCNA2 SAPCD2 MAP2K1 UFD1 PSMA1 FARP2 CDC23 DLST SLC35F2 NOLC1 EIF2B1 NUP155 KIF4A IQGAP2 MRPL11 POLR2E LPL DHX9 POLD2 CDC42EP3 DHX15
MFN2 NAB2 PNPT1 SDAD1 CENPH SYNCRIP ANXA2 CHEK1 EIF3K NUDT15 H1-10 SLC25A32 UXT UBL7 UBA2 THAP12 H2AZ2 MCRS1 RAD23A PER2 NUP37 MRPS9 PPIF TIMM50 ALDH9A1
PSMA4 CBX2 HMGB3 JPT1 ELAC2 FAM20B KIF23 SNRPA STIL ATIC BRMS1L TSPAN33 ANAPC15 ATF4 GSPT1 SPC24 MAPKAPK3 RFC3 ANXA7 CASC3 PHLPP2 SART3 ZWILCH SORD PBRM1
MCM4 HYOU1 MAP7D1 COASY SLC27A4 HNRNPC LSG1 GPR63 PROSER1 QRSL1 TOPBP1 PHF5A MTCL2 GOLT1A TUBB4B BAZ1B ATF5 PSMC4 BBX SEPTIN9 IRAK1 XPO5 SNRNP200 KIF21B ARID2
PTTG1 CHCHD3 NUDT5 SLC7A1 SAAL1 DDX24 TOMM34 ARL13B MALT1 KIF2C RTCB NCAPD2 LONP1 ACSL3 SLC25A11 CDK1 RMND5A BIRC5 CDT1 KTN1 PPP4R1 KIF18B CENPE KIFC1 PAICS
TEAD4 CENPW PITHD1 HNRNPA0 MRPS16 MPV17L2 C17orf58 DCTPP1 RBBP6 DEK DHRS13 HMMR PARPBP UBE2C PAXX NUDC TSLIG3A BUD13 AUNIP CDC25A CDC25C WDR36 SH2D4A CLPTM1L LSM1
TRMT6 GINS3 RAD21 HNRNPDL AHCTF1 REEP4 DDX6 BLM FAM217B GPATCH4 SSNA1 POLA1 MAP7D3 KPNA4 MARS1 DKC1 GFM1 TXNL4B NCAPH2 PRR11 SMC4 ATAD3B AGFG1 MRPS34 DPH2
CD163L1 TSFM PCNA BOP1 LBR VPS72 CASP3 NUP93 DHCR7 TXNDC5 SAFB HSPH1 BCAT1 TBCD CPAP VAC14 WDR77 SRSF1 SLC4A7 SPOUT1 TMEM97 POLR1A ATP2A2 HSPA8 KPNB1
DDX39B XPO4 TMPO PSMA5 ILKAP CKAP5 PSMD3 SLC37A4 LSM10 SAE1 TAGAP ZNF598 NDUFS8 RRP36 MELK NCAPD3 FAM81A IQGAP3 SYNJ1 EBNA1BP2 SCAF1 SUPT16H PSMC1 ZCCHC14 NABP2
LUC7L KIF20A LRR1 CELF1 CILK1 HMGCR WDR76 WBP11 RBM39 GNPNAT1 AURKA TOMM70 KIF22 ASPM HMGN5 FBXO5 PITRM1 DDX46 TENT4A MEF2C CARM1 GARS1 SSH3 DDX11 ADORA2A
PARP1 ISG20L2 FKBP4 GNB1 MAP4 ZNF706 ZDHHC20 PIK3R1 CNDP2 ZWINT PCLAF SLC2A3 EXOSC2 UTP20 SPRING1 CDR2 MIS18A PYCR3 TRA2B TIMELESS LDHA HASPIN SELENOI COIL SMARCD1
USP46 WDR82 MRPS7 GART KMT5A TUBB6 SLC2A1 SMC3 PDZD2 LMNB2 CDCA2 BUB1B PRPS1L1 POLR1F PRPF38B VDAC1 RRS1 UBQLN1 CHAC2 E2F2 SKA3 SCG5 RIOX2 RNF220 AIRIM
HNRNPL UBA5 SGTA ELOVL5 AEN SMG7 NOL11 DDX3X LIN9 OIP5 DNMT3B UBE2G1 SFXN1 USP21 MAD2L2 CHD1 DNMT1 POP7 IGFBP4 TEDC2 HSD17B10 RFWD3 YBX3 RPP21 CENPO
ZNF672 RBM17 DDIAS TRIB3 TNPO3 UHRF1 XBP1 DNAJC5 MTDH SGO1 WDR18 SET SLC39A7 XRN2 POLR2B GNL2 XRCC3 MMS22L PKMYT1 YWHAG NDC1 DNAJC9 NPM1 SF1 TRIB2
MTHFD1 EIF4G1 MRPL35 PSMG1 EIF5AL1 RRP7A EIF2B2 PWP2 CUX2 SDE2 DDN SHCBP1 ARMC5 DIAPH1 KLHL18 PHB1 TUBG1 KIF5B UTP18 SPAG5 PSMB2 ICE1 FYTTD1 HNRNPR NASP
SRSF6 DIAPH3 GTF3C2 ABCF2 MPRIP PUM3 EXO1 NSFL1C KIF11 IQGAP1 TMED10 PDIA4 MAPRE1 GCLM FDFT1 WDHD1 MLXIPL TPX2 PA2G4 MED30 AIDA SKA2 PCDHB16 SPC25 G3BP2
ILF2 SIRAL1 LONRF1 ATAD2 HNRNPM PIK3R3 BMS1 TUBE1 KIF20B SMARCA4 SFPQ TCHP MRGBP SSR3 HDGF DEPDC1B TACC3 NUDT21 HNRNPF RRM2 SPTBN1 BTBD3 ATAD3A RMDN3 SLC25A15
SPAG1 ANKRD52 YWHAQ STIP1 PPM1G ARHGDIA UBE3A KDELR2 PDS5B TRAP1 ENC1 SEPSECS ANKFY1 AK1 TNPO2 NUP98 DNAJC2 SLC39A14 KHSRP NSD2 BATF3 TUBGCP3 IDH3A BOLA3 HNRNPK
CCNB2 WARS1 KARS1 MDC1 TROAP HAUS6 CENPA KIF18A NUP107 PLK1 NTHL1 RPS6KB1 CHAF1A CCDC47 NAA15 EPB41L2 SND1 PAFAH1B1 FANCI QTRT2 RRM1 LRRC8B RPIA KHDRBS1 INTS12
COA7 PDXDC1 POLR3G NCAPG FADS2 POC1A SHMT2 CCDC138 SNW1 TMX2 YWHAE NCAPH NARS1 TMEM33 SMARCB1 POLR2D EIF4E2 UNK KCTD9 AP4E1 TAF5L AURKB RCBTB1 IL6R RBBP8
HOOK2 TRIM59 GMPPB NDUFS1 CSE1L ACTR1A GGH DLGAP5 DIS3 GTF3C5 DCPH1 CDCA3 CLTC H3-3B TUBB PCSK7 MND1 GINS1 DDX39A SCD PBK TONSL GINS4 KPNA2 RANGRF
WDR3 SAR1A HNRNPU SAFB2 DOHH MTMR2 NUP62 TTC4 IFRD1 CCT3 TYMS BZW1 TTK OXCT1 RUMY4 FTSJ1 GNPDA1 CDK2 TUBGCP5 MRPL49 DNAJC10 NOL10 PWP1 RNF4 PCM1
USP13 CCDC34 PIK3AP1 UBA6 TOR3A SRFBP1 EIF3I PSMD13 HMBS PPP2CA FOXM1 PTBP1 DIDO1 ESCO2 SLC5A6 MYO19 POLRMT RBM15B UCK2 NECTIN1 SHISA5 LSM12 PUS1 GLTP KPNA3
RXFP1 AAR2 OGDH RRBP1 SACK1D NUS1 PKP4 AP3M2 MFSD2A RPF2 TOP2A FAM120A PPP6R3 CDCA8 HNRNPH3 NSUN2 ARPP19 RABGGTB SF3B2 PDE12 ELOVL6 DDX5 EIF5B ZMIZ1 PFAS
BCL2L12 SLC41A1 ADRM1 LRIG3 KIF14 CDCA5 PMEPA1 CPSF4 ASNS TFDP1 CDC123 WDR4 LDLR ABCF1 TMEM109 CLN6 METTL21A MAPK6 ACACA WDR62 ALDH18A1 RNASEH2A MAN1A1 PIGW PRMT5
RTN4IP1 SRSF2 REEP3 CEP85 PAK1IP1 DDX54 CCNF TCF7L1 TNRC6A DTNA PHB2 QSER1 DHODH SPDL1 FKBP5 CRKL MCM6 NQO1 H2AC14 BMP8B DZIP1 POPDC1 NAT10 SLC35D1 CDC6
GEN1 KNSTRN LPCAT1 TCOF1 INCENP TDG ILF3 AARS1 EZR E2F4 LRIG1 CDC20 RUMY2 NOM1 TMEM201 NLRC5 DSCC1 SRMS XRCC1 XRCC2 E2F7 YRDC DNAJB11 LARS2 TRIM37
TCP1 IMP4 C18orf54 FLVCR1 RNPS1 PSMC5 TMEM209 IRS1 PARP2 FANCD2 GTPBP4 LRRC8C MSL3 SEC61A1 LAS1L MARS2 PRC1 GINS2 RBM28 ECT2 TBPL1 LDLRAP1 RAB15 CENPF NUP50
POLR1G SENP3 RANGAP1 TMEM214 CCAR2 RNASE1 AKAP1 SMPD4 PHF19 BUB1 EXTL3 TAOK2 HERPUD1 PSMD7 EZH2 EIF4A1 DESI2 HNRNPA1 CTCF ROCK1 IPO4 RACGAP1 KLHL8 NETO2 PYGB
HAUS8 NUP58 YARS1 FASTKD3 VARS1 ESPL1 AIFM1 TICRR GPAM TARDBP SMG5 RCC1 MTA2 ARPC5L PFKP TPGS2 NT5DC2 NUP205 CDON TSR1 CUL1 TMEM41A MCUR1 ARHGAP19 PAG1
CCT6A HNRNPAB STK39 CCNQ SAMD1 MRPL4 KXD1 MRPL52 TIMM44 AKR1B1 PSMD11 AP1B1 DTL GPR65 ZNF724 CLSPN EIF2B3 ETF1 GRWD1 PRPF19 PPP5C PSAT1 KIF2A ADI1 MTBP
SLC25A22 NCOA7 TCF19 PNO1 GMNN MCM3 NUP88 RPRD1B PSMA7 SSRP1 MED27 MPC1 MTHFD1L USP39 DYRK2 ICMT SRRT FYN TRAPPC3 NUSAP1 DEPDC1 EI24 NOP2 CLIC4 CYB5D1
DDX56 NUCKS1 WDR12 NREP SMC1A EIF5A2 NUDT8 GEMIN5 YTHDF2 RCAN1 CCDC43 PSME4 SLIRP UTP4 PSMG3 SUV39H1 KNL1 DHX33 MRPL3 GLO1 SEC13 EOLA2 MAK16 CENPX TTF2
EIF4E TACC1 CTPS1 RECQL4 THOC3 SREBF1 CORO1C FTSJ3 C8orf33 ERI2 KIF1C PDIA3 BRCA1 RBM14-RBM4 RFC4 NDE1 PDHA1 UBR7 ANP32E RBM8A ITPK1 SEPTIN11 SLC25A44 UBE2T PYCR2
POLR3E ATP5MG DCAF15 VPS36 NOP56 TUBGCP4 TOMM40 NDUFS7 PTPN18 DDI2 RNASEH1 SLC39A3 MUSK DDX18 ZMPSTE24 TRIP13 GPR84 NPR2 DRC8 XRCC5 TUFM CENPN UBE2S CCT5 NEK2
TOE1 NOPCHAP1 DHDDS HBS1L CSTF2 SRSF10 AHCY UBE2E3 ELAVL1 ADSL MCM7 SLC25A17 CIAPIN1 CHST2 IPO5 DTYMK DCPS RPS6KB2 MTOR HSPA14 RALY RBMX PRMT2IP POLE3 GFUS
XTBD1 DTD1 CCNE1 ARHGAP11A GPD1L PPP4R3A KDM1B SLC7A5 SNRPA1 CDKN3 NCBP2 PINX1 L3MBTL2 IARS1 DHX30 PTPN11 ZNF664 PPRC1 HPRT1 FAM111A MRPS26 CEP152 NAP1L4 EEF1AKMT4 ZNF367
ENO1 MAGT1 APBB2 HGH1 MCM5 CENPL UBAP2 DARS2 TOMM40L PSMD9 EPRS1 MICOS10 SLC30A5 PPTC7 TIMM13 RRP9 PHTF2 HARS1 CKAP2L PPFIA1 C11orf98 RSAD1 USP7 IFRD2 CENPI
RUVBL1 CHERP TOP1 TSEN15 ALDH1B1 PRR3 SCAMP5 SRRM1 LRRC4 SMC6 RAB33B PES1 MCM8 FUBP1 HSD11B1 PPP1CC COQ3 DCLRE1A TTL WT1 SF3A3 TRMT61A TBL1XR1 DBF4 BPNT2
RUBCN HSPA5 EXOSC8 NIBAN1 CDC25B CCT4 ACLY POU2F1 BCLAF1 SGO2 ZNF207 SLC16A1 AK8 ANLN HEATR1 API5 GTSE1 TASOR2 SLC38A1 DAZAP1 PRMT6 MTHFD2 MKI67 NUF2 YKT6
LIN28B RRAD PCCB CEP78 RAVER1 PSRC1 DDX52 FEN1 CDK2AP1 PPY EIF2S1 SLC35D4 POLA2 C2CD2L ATP9A POLR3B TESC CELF2 CLUH USP5

Gene set: GSE181003 3 V 0 SELINEXOR HUMAN
Study: GSE181003
